Gene set: CDC25C
Species: Homo sapiens
Database: Harmonizome dataset CM4AI KOLF21J CRISPRi Gene Perturbation Atlas
Description: cell division cycle 25C. This gene is highly conserved during evolution and it plays a key role in the regulation of cell division. The encoded protein is a tyrosine phosphatase and belongs to the Cdc25 phosphatase family. It directs dephosphorylation of cyclin B-bound CDC2 and triggers entry into mitosis. It is also thought to suppress p53-induced growth arrest. Multiple alternatively spliced transcript variants of this gene have been described, however, the full-length nature of many of them is not known. [provided by RefSeq, Jul 2008] (NCBI Entrez Gene Database, 995)
Set type: gene perturbation
Association: gene-gene perturbation associations by differential expression of gene A following perturbation of gene B
Measurement: gene expression by RNA-seq

Increased expression (232):
NDRG1 SPINK4 CABP4 TMEM176B AKR1C2 OR1A1 PCDHB1 APLN CCL5 LRRC56 FFAR4 LRRTM2 SERPINA10 HRH1 ZNF285 CD5 LILRA4 ALB RASL10A AKR7L MS4A4E SACK1A LIPH DSG3 SLC15A5
BMP8B IDUA SULT6B1 ZAP70 ATG4A ATP1A4 OIT3 CFAP53 GAD2 GAD1 RBFOX2 NPIPA5 HIPK4 MEI1 MSC CIITA LYZL6 TRPV6 NLRP10 GMFG RGPD4 CRIP1 DLX4 CYP4B1 GNG14
LMNTD1 IFIT1B ACSL5 SPATA25 KL OSTC STAC2 CATSPERT FAM107A MOV10L1 PKD2L1 SRGN SRARP GREP1 HJV CBLIF EOLA1 TMEM275 CES4A KY PANK4 HTRA4 ABCB11 FGFBP1 PTH
CBLN3 CD79A GOLGA6L2 THPO VSX2 CHRD TEX101 CAPN14 TMEM229A FPR2 IDO2 SLC22A25 PGA5 CLDN22 EXOC3L4 PRR4 TBX3 ZNF26 AWAT1 OR2A14 MSX2 C10orf67 SLC22A16 SOST COL17A1
B4GALNT2 SYNE3 FATE1 KLHL1 BTNL2 DPRX CXCR5 CTAGE4 ZNF703 CA5A KRT17 DOC2B STAB1 TMPPE HSD11B1 NACA2 TMEM132D GAGE10 ZNF750 CTAGE9 SLC6A13 HUS1B RANBP3L SAMD5 DRD2
PCDHGA7 FBXO40 MCCD1 CD53 CALB2 ITGB7 PTGIR LY96 CTXN2 CALR3 UTS2B MAP3K19 LAIR1 CCNI2 RBBP8NL RASGRF1 TEX38 CCNO CFB TMEM156 IL10RA SLC36A2 TRPM5 APOL4 ADRA1B
TGM7 ANXA1 RDH16 TRHR SLC36A3 IRX5 ART1 SGK2 NLRP1 LPA FGF17 CMTM5 ALOX15B EPX DNAJC22 TM4SF19 ADGRF5 ESPNL FITM1 CSPG4 SLC25A34 DEFB134 SP140L PATE2 ZMYND15
C10orf105 ABI3 C3orf49 TP73 MCM10 CBS CEMIP PCDHGC3 TAFA1 SLC5A6 MICAL3 WWTR1 NXPH2 EMP1 CNDP1 EDEM3 HSPA12B GAL ZNF684 EIF5A2 ZNF221 GLOD4 DYNC1I1 ZMYM4 CNN3
TERF2IP MORC4 FGF11 TANC2 IMMP1L HDHD5 PLEKHA7 NELFB TMEM164 RCCD1 UBE2L3 PFDN5 NBPF3 THAP12 MTMR6 PLEKHH2 THBS1 TMF1 DDX52 CHIC1 MAP4 CYYR1 UPP2 CNR1 SCRG1
DET1 IGFBP7 TLE4 ZNF586 FXR2 GASK1A RARB

Decreased expression (88):
SYBU, HHEX, DNAI1, SHD, OAS3, GAPDHS, CHTF8, ALDH1A1, KCNAB1, KCND3, BRINP3, ANGPT4, SPINK2, HORMAD2, NPPC, A4GALT, ZNF492, STKLD1, WLS, GPR20, ALPK2, MFNG, CYP2C8, XNDC1N, ZNF222,
PHF7, KLK14, DCDC2B, TRPC7, AVIL, NIBAN3, NOTCH2NLA, HLA-DMB, LOC124906010, ADAMTS9, KPNA7, ZNF671, SERPIND1, APOBEC3F, ETNPPL, ACKR3, NRXN3, CYP2S1, KLRG2, BCAM, PRICKLE1, GABRG2, FBLL1, PTGIS, TMOD1,
ZNF837, BMPER, FRMD1, ARHGEF19, MATCAP1, RPP25, LAMC1, ARL6IP1, LMAN2L, SLC25A16, KRABD5, AMOTL1, MAP3K3, ALDH16A1, PTPRR, GNB1, SH2D2A, EFNA3, DCTN1, MRPL52, AKR1E2, ADCK1, GPAT4, CDC25C, GUCY1B1,
SH3RF1, GPR180, AMIGO2, PYY, PHETA2, TSPOAP1, CD163L1, CCDC160, EPOR, MAPRE3, KRTCAP2, MIGA2, LRRC47
